# DDX21

Organism: Homo sapiens
Source: Harmonizome dataset CM4AI KOLF21J CRISPRi Gene Perturbation Atlas
Set type: gene perturbation
Association: gene-gene perturbation associations by differential expression of gene A following perturbation of gene B
Measurement: gene expression by RNA-seq

DEAD (Asp-Glu-Ala-Asp) box helicase 21. DEAD box proteins, characterized by the conserved motif Asp-Glu-Ala-Asp (DEAD), are putative RNA helicases. They are implicated in a number of cellular processes involving alteration of RNA secondary structure such as translation initiation, nuclear and mitochondrial splicing, and ribosome and spliceosome assembly. Based on their distribution patterns, some members of this family are believed to be involved in embryogenesis, spermatogenesis, and cellular growth and division. This gene encodes a DEAD box protein, which is an antigen recognized by autoimmune antibodies from a patient with watermelon stomach disease. This protein unwinds double-stranded RNA, folds single-stranded RNA, and may play important roles in ribosomal RNA biogenesis, RNA editing, RNA transport, and general transcription. [provided by RefSeq, Jul 2008] (NCBI Entrez Gene Database, 9188)

Increased expression (327):
C10orf90 SCN2A TNFRSF13C CYP11A1 TRPC5 MUC16 ENTHD1 MXD3 CAPN3 ARRDC1 SLC16A14 RCAN1 PLA2G10 C6orf89 MRAP2 LYG2 ZNF654 HCN2 USO1 KLF11 POFUT4 ARHGEF33 GABRG1 AASDHPPT PPP1R3D
GZF1 CNGA4 IL17F SLC7A10 CROT RCSD1 PCSK9 TBX19 CRIPTO3 OR4D1 KLHL15 NOL6 CANT1 WDR5B BICD1 TOPBP1 PLVAP ZMAT5 TGFBI TBX22 SMOC1 ANGPT4 CCDC85A PIGV CFAP74
SEMA5A TRIM72 VIT ACHE SCRG1 BSN GADL1 RAB43 C1orf216 EPSTI1 C11orf87 TNFAIP6 TAS2R31 DPF3 SMPDL3A IRF8 KDM3B KNG1 CPT1C OR8A1 SLC16A11 ADTRP PPP1R1B CRB3 CBLIF
SLC4A9 ATXN7L2 RUNDC3B ZNF467 CDNF GSTM2 VSTM2B COL8A1 BTK FLT3 BLACAT1 CAMK1 PLEKHG7 CACNA1I CD4 PARP9 FGD3 EFNA5 NIPSNAP3B CLSTN2 SERPINE1 MC1R FHIP2B DNAI7 FCSK
TEDC1 ZUP1 ATPSCKMT PLPP3 H3-5 TMOD4 STAT4 HPS6 GRAMD1B RCAN2 GPX2 DPY19L2 POMGNT2 GPRASP3 ATOSB COXFA4L3 DRC10 TMSB15C C1orf202 ZNG1F SPDYE12 PABIR3 ACP7 MUCL3 ALKAL1
H4C2 PTGR3 CLBA1 MINAR2 POU2AF3 MINAR1 CAPN5 MYH2 KCNQ4 GPR83 C9 PPM1L FIZ1 SPDYA SPDYE16 SPDYE17 TOM1 C1QTNF1 GPN2 ZNF630 LRIT3 OR2AT4 COL6A3 GAS7 GLYCTK
GPR85 ASIC3 ACTA2 MOSPD1 KRT86 FIMP1 ASH2L IGSF21 SHROOM1 WNT16 SCAMP1 BCO2 PILRA STAC3 STAC2 CSAG3 SOAT1 ZNF688 THPO ANKRD62 YEATS2 CXCR4 FAM222A NUP214 OXSM
TIGD2 KLF9 PRKD2 JSRP1 FBP1 CD53 SH2D4B FAM193B MRAP FIBIN OSCAR MUC19 DKKL1 KCNA6 VMAC HSF5 PAG1 TTYH2 DCAF12L1 STAB2 NGB COL28A1 FBXO33 CRABP2 FRZB
PCED1A KCNK3 ARHGAP20 IGFBP3 RAB40A ZNF708 HPSE2 VWA7 LDLRAD2 NMBR RAPGEF3 NOTCH2 SLC35F2 C11orf42 TM4SF19 UNC5D CXorf58 SYT7 LIF EVI2B SLC36A2 GALNTL6 ZNF112 SIDT1 CFH
GCGR KLC3 MROH9 HELQ CYP26B1 GRIN3A ALS2CL ZEB1 EGR2 KLK5 HERC4 ITGA10 RAD54L FGR BBOX1 CD200R1 SCUBE3 SCNN1B AGAP9 TRHR SHISA7 TMC4 TP53TG5 CDR2 STK31
TNFSF9 ITIH6 BLOC1S3 MIXL1 NKD2 SMCO2 CYSRT1 CTTN IDNK HIGD1C ZNF485 RHOU KRTAP13-4 ITGB1BP2 CLCN2 ARRDC2 HELT KIAA2012 KCNE2 CR2 RLN1 TTPA FOXL2NB MX1 F2
NUDT18 SHE B3GNT5 SLC37A2 MYO1G MYO1H SH3RF3 KAT2B WDR72 C17orf100 PDGFB CD86 TRPM2 CLPSL2 FSTL5 ZNF530 FUT3 LST1 SLITRK3 ABCA10 AK8 SLC27A3 SHOX KANK4 DTD2
PTPN7 TGM4 TGM6 GGN IL17C LOXL4 ICAM4 HELZ2 PITX2 PSD2 PSD4 SIAE TAS2R42 ADAM21 LAG3 PYGM MIPOL1 TFAM SCG5 HAUS6 NKIRAS1 YIPF6 RAB27A SELENOT VPS54
RPL39L SRSF6

Decreased expression (163):
TMEM94, RPP40, SLC44A3, NAGA, CLCN4, ASB8, TTC8, APBB1, MORN2, WDR55, NPTX1, REDIC1, RHOF, RSKR, C2CD5, TM9SF1, NXT2, INPP5E, PALS1, MATR3, TUBA1C, NUDT2, AKT2, SLC68A1, MOAP1,
SHPK, ABHD16A, IRAK1, RGS7BP, KATNB1, PRICKLE3, VEZT, DIRAS1, MREG, CCDC69, CXCL6, TNFSF12, MED10, SLC30A3, LRRC37A, CHGA, GABRA3, NCBP2, SEC13, AIFM2, KBTBD6, TERT, FIGNL1, HSDL2, PNPLA8,
LMTK1, HSP90AA1, DOK3, SLC2A8, PKD2L2, DUSP2, GPR39, PDE4A, MIDEAS, H2BC14, NUDT4B, H3C10, C2orf92, MON1A, MRPL32, TNRC6B, SMN2, ZNF287, ZNF283, COX4I1, MYBL1, PTTG1, TOLLIP, FGFRL1, MRPL3,
RPL10, FAM174A, SLCO4A1, FAS, TACR1, SPMIP5, IFT56, RFC5, SLC12A4, ARG2, RARB, CYP27C1, EFCAB6, RPGRIP1L, NANP, TMEM107, RPA3, ZNF335, GNG3, CLK3, RAB8A, SLITRK5, HSD17B6, CCNDBP1, PACRG,
EFCAB13, CD247, LHX4, PIDD1, TCTA, PLEKHF2, RELA, SHARPIN, TIPE1, VTI1B, IL15, RPS26, TMBIM1, HESX1, TNRC18, GLRA2, AMPD3, GALC, RHOB, COQ7, SETD7, ST8SIA1, BSPRY, ITPRIPL2, CFLAR,
BMP2, KLHDC8B, RRP12, LEMD2, DPPA5, FAM89A, PARP16, HACL1, TFCP2L1, KCNJ12, AMACR, CDAN1, ZNF404, RPRD2, PSMA2, MRPS21, KDELR1, SPAG9, TUBB, GRHPR, IFITM3, ATG16L2, RALGDS, EFS, SZT2,
PRR5, PLCG2, DUSP11, SNX11, ARL4D, TEX261, MAPK4, TARS2, ATCAY, FTSJ3, ATP5F1D, CUL4A, LOC122455342
